AD-42-US78_1uM
Homo sapiens, Harmonizome dataset NIBR DRUG-seq U2OS MoA Box Gene Expression Profiles

Dose=1uM, Isoproterenol, beta-Adrenoceptor Agonists targeting ADRB1, ADRB2, ADRB3 (Novartis, 3779)

Link: https://pubchem.ncbi.nlm.nih.gov/compound/3779
Set type: drug perturbation
Association: gene-drug perturbation associations by differential expression of gene following drug perturbation
Measurement: gene expression by RNA-seq

Increased expression (1):
VIM
